CA-96-KH56_0.1uM
Homo sapiens, Harmonizome dataset NIBR DRUG-seq U2OS MoA Box Gene Expression Profiles

Dose=0.1uM, (5R)-3-methyl-5-phenyl-5H-[1,3]thiazolo[2,3-b]quinazoline (Novartis, 10221290)

Link: https://pubchem.ncbi.nlm.nih.gov/compound/10221290
Set type: drug perturbation
Association: gene-drug perturbation associations by differential expression of gene following drug perturbation
Measurement: gene expression by RNA-seq

Increased expression (1):
- APRT (adenine phosphoribosyltransferase)
